Organism: Homo sapiens
Source: Enrichr library RNAseq Automatic GEO Signatures Human
Set type: genes differentially expressed between conditions of a GEO RNA-seq study

Up-regulated or higher (250):
PML UNC93B1 SLC2A6 SLC41A1 MXD4 DHCR7 IL13RA1 CYP2U1 P4HA2 DOP1B TRIM21 OAS3 NCAM1 GORASP1 AIM2 NINL DDN SEPTIN6 FCRL3 SEPTIN8 PAPLN GAB3 THTPA MOV10 PARP10
PLCB2 EPHB2 MX1 PLD4 IGHV4-39 GCNT1 RIN2 IFIT2 CAPG PLEKHH1 RSAD2 AHNAK2 OAS1 KLF13 FZD3 IFI44L GARNL3 XAF1 MAPKAPK2 IGLL5 IFIH1 IFIT3 PDZRN4 SETBP1 PARVG
NCF1B LSP1 CTNNA1 LGALS3BP ABAT PPM1K TAP1 DHX58 APOL1 RASSF4 ID3 HELZ2 RTP4 SLC25A43 CNR1 ACSS1 H2BC21 SLC1A1 NEDD4L SAMD9L TCL1A KIF26B ABCA7 GATM ID2
SLC43A2 IFITM2 OTOF SLC12A6 NT5C3A CYTH3 DDX60 ITPR1 SRGAP3 MT1DP ECI2 DENND5B EPSTI1 GNG7 PAM IFI35 GRN PALM2AKAP2 EPB41L1 GNB3 LTBP4 FBXO39 ALDH3A2 AMOTL1 FMOD
CTD-2521M24.13 STAT1 CORO2B SLC25A29 PECAM1 IFI16 GBGT1 GSX2 TRIM5 RECK CLSTN1 JCHAIN NMI RIGI CMPK2 STAT2 LHFPL2 CTSO CSF2RB APOBEC3G RHOC HLA-F IFITM1 IGHG1 PLVAP
ACAA1 HIP1R PIK3IP1 DLG2 GABBR1 IFIT5 TRIM22 CHST15 CD40 PLEKHB1 CES5A SP110 LAMC1 FLNB SERPINA11 MYD88 CLCF1 AFF3 USP18 HEPACAM2 CPNE5 CHST2 OSR2 SESN3 SLC9A7
ARHGAP18 CASP4 PARP12 LGALS9 PARP14 MPZL1 TMOD2 TJP2 MYBPH PFKFB4 RHBDF2 SPIB SPOCK2 IFI6 MX2 CUEDC1 DUSP4 PHKA2 ISG15 IFI44 GPR55 ANKRD33B IFIT1 PRDM1 G0S2
ZBTB42 OASL CYTH1 EIF2AK2 NDRG4 TP53INP1 MT1X CYTH4 HERC6 KIAA1210 YPEL2 SOX9 MVB12B DOCK9 CASP1 CNP CRYM ILDR2 TLR7 P3H3 NLRP4 PITX1 MTUS2 TMEM100 RABGAP1L
MT2A RNF213 MT1B AGR2 SAMD9 IRF7 HSH2D ADD3 BST2 TREX1 IFI27 OAS2 APOL3 S100A6 HES6 PRR15L PTMS THEMIS2 CORO1C EXT1 MVP CAVIN2 TNNI1 AICDA UBE2L6
SLC22A5 DDX60L TSC22D1 SAMHD1 GNB4 BMX PLSCR1 PROX1 CH507-42P11.8 GFI1B BACH2 RP11-1036E20.7 HDAC9 AEBP1 LSS ZBP1 SHFL IGKC UBA7 MGLL LBH ASB13 AMIGO2 TRIM25 FGD2

Down-regulated or lower (250):
ACTR10 ADM2 AIMP2 AMMECR1 ANKRD28 ANLN ARL6IP6 ASAP1 ASNS ASPM ATAD2 ATF1 ATF4 ATF5 ATP13A3 AURKA BBX BEST1 BIRC5 BPNT1 BRAF BRCA1 BUB1 BUD31 C12orf75
C9orf40 CARS1 CBLB CBX5 CCP110 CCPG1 CDC25A CDCA5 CEBPB CEBPG CENPL CENPM CENPN CERT1 CHAC1 CHD1 CHL1 CHRAC1 CISD2 CKAP2L CKS1B CLIC4 CMTM3 CNOT6L CRYBG1
CTDSPL2 CTH CWC27 CYP2R1 DEK DLGAP5 DNAJC12 DNAJC15 DOCK11 DRAM2 DYNLT2B E2F1 EDEM1 EIF1 EIF2S2 EIF4E ENDOU EPRS1 ETV4 ETV5 FAM167A FBXO5 FIP1L1 FNBP1 FOXM1
FRG1 GARS1 GDAP1L1 GFI1 GFPT1 GHITM GINS3 GLS GON7 GOT1 GPATCH11 GPT2 GRPEL2 GTF2A1 HACD2 HASPIN HAX1 HDIP1 HJURP HLCS HMGB2 HMGXB4 HNRNPLL HOXB9 HSPA9
IARS1 IFNGR1 IFRD1 INHBC INHBE INIP ITGAE ITGB2 KCNQ5 KIF14 KIF18A KIF2C KLF12 LIN54 LONP1 LRRFIP1P1 LST1 LTA MAP2K5 MAP2K6 MAPK10 METAP1 MIA2 MND1 MTHFD1L
MTHFD2 MTX3 NARS1 NCAPG NCAPG2 NCOA7 NDC80 NEMP1 NHSL1 NIBAN1 NSD2 OGN PAG1 PBK PCK2 PEX3 PHGDH PIERCE2 PLAGL2 PLCXD1 PLIN2 PLK4 PLPP3 PLRG1 PMAIP1
PPIG PRKCD PRR11 PSAT1 PTAFR PTPN6 RAB39B RAD21 RAP1GDS1 RASGRP1 RB1 RBL1 REV3L RFFL RFX3 RGPD1 RGS16 RGS18 RHNO1 RMND5A RNF145 ROCK1P1 RP11-1023L17.2 RP11-823P9.3 RPGRIP1L
RPL23AP45 RPL39L RTN3 RUMY1 RUMY2 RUMY3 RUMY4 SARS1 SAXO6 SBDS SDC3 SEL1L SENP1 SESN2 SH2B3 SHMT2 SIRT1 SKA1 SKA3 SLC12A8 SLC16A1 SLC16A6 SLC1A5 SLC25A24 SLC36A4
SLC38A1 SLC38A2 SLC39A8 SLC3A2 SLC43A1 SLC7A1 SLC7A11 SLF2 SMG1P7 SNAPC1 SNTB1 SNX25 SOS2 SPNS3 SPX ST8SIA4 STAMBPL1 STK17B STK39 STRN STXBP5 TACC1 TARS1 TBC1D8 TBPL1
TCEA1 TDRD6 TIFA TK1 TLR10 TLR6 TMED7-TICAM2 TMEM267 TMEM268 TOP2A TRIB3 TSPOAP1 TUBE1 WARS1 WRN XBP1 XPOT YARS1 ZBED3 ZCCHC8 ZFP36L2 ZFP69B ZNF714 ZNF718 ZNF90

Gene list: Non-Hodgkin Does Require Mono-Methylation GSE62056 1
Study: GSE62056
